Organism: Homo sapiens
Source: Enrichr library LINCS L1000 Chem Pert
Set type: genes differentially expressed after treatment with a drug or compound
Resource: https://clue.io/

Up-regulated or higher (125):
- AASS (aminoadipate-semialdehyde synthase)
- ABCF2 (ATP binding cassette subfamily F member 2)
- ACAA2 (acetyl-CoA acyltransferase 2)
- ADCY2 (adenylate cyclase 2)
- ADH5 (alcohol dehydrogenase 5 (class III), chi polypeptide)
- ADRA1A (adrenoceptor alpha 1A)
- ADRA2A (adrenoceptor alpha 2A)
- AKR1B1 (aldo-keto reductase family 1 member B)
- ALDH3A1 (aldehyde dehydrogenase 3 family member A1)
- ALG12 (ALG12 alpha-1,6-mannosyltransferase)
- ANAPC13 (anaphase promoting complex subunit 13)
- ANKRD12 (ankyrin repeat domain 12)
- APEH (acylaminoacyl-peptide hydrolase)
- APOE (apolipoprotein E)
- ARHGAP19 (Rho GTPase activating protein 19)
- ARHGAP28 (Rho GTPase activating protein 28)
- ARHGEF15 (Rho guanine nucleotide exchange factor 15)
- ARHGEF3 (Rho guanine nucleotide exchange factor 3)
- ASAP2 (ArfGAP with SH3 domain, ankyrin repeat and PH domain 2)
- ASB4 (ankyrin repeat and SOCS box containing 4)
- ATP11A (ATPase phospholipid transporting 11A)
- ATXN10 (ataxin 10)
- ATXN2L (ataxin 2 like)
- AVP (arginine vasopressin)
- BCR (BCR activator of RhoGEF and GTPase)
- BNC2 (basonuclin zinc finger protein 2)
- BTNL2 (butyrophilin like 2)
- C11ORF48
- C5 (complement C5)
- CACYBP (calcyclin binding protein)
- CAPZA2 (capping actin protein of muscle Z-line subunit alpha 2)
- CASP1 (caspase 1)
- CCHCR1 (coiled-coil alpha-helical rod protein 1)
- CCKAR (cholecystokinin A receptor)
- CCL25 (C-C motif chemokine ligand 25)
- CCND1 (cyclin D1)
- CCR9 (C-C motif chemokine receptor 9)
- CD81 (CD81 molecule)
- CDHR1 (cadherin related family member 1)
- CDV3 (CDV3 homolog)
- CETN1 (centrin 1)
- CFH (complement factor H)
- CLDN7 (claudin 7)
- CLN3 (CLN3 lysosomal/endosomal transmembrane protein, battenin)
- CLTA (clathrin light chain A)
- CLU (clusterin)
- CNPPD1 (cyclin Pas1/PHO80 domain containing 1)
- CRBN (cereblon)
- CREB1 (cAMP responsive element binding protein 1)
- CREB3L1 (cAMP responsive element binding protein 3 like 1)
- CTBP1 (C-terminal binding protein 1)
- CYLD (CYLD lysine 63 deubiquitinase)
- DCAF11 (DDB1 and CUL4 associated factor 11)
- DDX18 (DEAD-box helicase 18)
- DDX28 (DEAD-box helicase 28)
- DDX31 (DEAD-box helicase 31)
- DERA (deoxyribose-phosphate aldolase)
- DICER1 (dicer 1, ribonuclease III)
- DMWD (DM1 locus, WD repeat containing)
- DNAI2 (dynein axonemal intermediate chain 2)
- DTL (denticleless E3 ubiquitin protein ligase adapter)
- DYNC1LI1 (dynein cytoplasmic 1 light intermediate chain 1)
- EHD1 (EH domain containing 1)
- EIF3A (eukaryotic translation initiation factor 3 subunit A)
- ENSA (endosulfine alpha)
- EP300 (EP300 lysine acetyltransferase)
- EPOR (erythropoietin receptor)
- ERG (ETS transcription factor ERG)
- ERGIC3 (ERGIC and golgi 3)
- ERLIN1 (ER lipid raft associated 1)
- FBLN1 (fibulin 1)
- FOXC2 (forkhead box C2)
- GGCX (gamma-glutamyl carboxylase)
- HACL2 (2-hydroxyacyl-CoA lyase 2)
- HDC (histidine decarboxylase)
- HEBP1 (heme binding protein 1)
- HEMK1 (HemK methyltransferase 1, mitochondrial release factors N(5)-glutamine)
- HLF (HLF transcription factor, PAR bZIP family member)
- HLTF (helicase like transcription factor)
- HNF4G (hepatocyte nuclear factor 4 gamma)
- HNRNPAB (heterogeneous nuclear ribonucleoprotein A/B)
- HOMER2 (homer scaffold protein 2)
- HSP90B1 (heat shock protein 90 beta family member 1)
- HSPH1 (heat shock protein family H (Hsp110) member 1)
- IGFBP1 (insulin like growth factor binding protein 1)
- IGHM (immunoglobulin heavy constant mu)
- INVS (inversin)
- ITGA2B (integrin subunit alpha 2b)
- JPT2 (Jupiter microtubule associated homolog 2)
- KIRREL1 (kirre like nephrin family adhesion molecule 1)
- KLHL21 (kelch like family member 21)
- KNL1 (kinetochore scaffold 1)
- KRT4 (keratin 4)
- LAMB4 (laminin subunit beta 4)
- LAP3 (leucine aminopeptidase 3)
- MELK (maternal embryonic leucine zipper kinase)
- MIA2 (MIA SH3 domain ER export factor 2)
- NFKBIB (NFKB inhibitor beta)
- NOP14-AS1 (NOP14 antisense RNA 1)
- NOTCH1 (notch receptor 1)
- NOX4 (NADPH oxidase 4)
- NPEPL1 (aminopeptidase like 1)
- NPHP4 (nephrocystin 4)
- NREP (neuronal regeneration related protein)
- NRP2 (neuropilin 2)
- PAX4 (paired box 4)
- PCDH1 (protocadherin 1)
- PHGDH (phosphoglycerate dehydrogenase)
- PHKB (phosphorylase kinase regulatory subunit beta)
- PLCE1 (phospholipase C epsilon 1)
- PMM2 (phosphomannomutase 2)
- POLD4 (DNA polymerase delta 4, accessory subunit)
- PPAN (peter pan homolog)
- PTK2B (protein tyrosine kinase 2 beta)
- REEP4 (receptor accessory protein 4)
- RNF34 (ring finger protein 34)
- RPA1 (replication protein A1)
- SH3BP5 (SH3 domain binding protein 5)
- SMC1A (structural maintenance of chromosomes 1A)
- TLCD3A (TLC domain containing 3A)
- TMEM258 (transmembrane protein 258)
- VAV3 (vav guanine nucleotide exchange factor 3)
- VWA7 (von Willebrand factor A domain containing 7)
- XPNPEP2 (X-prolyl aminopeptidase 2)
- ZNF586 (zinc finger protein 586)

Down-regulated or lower (49):
DDX3X, MTCL1, LPGAT1, FAR2, CACNB1, ATN1, COPS8, DHRS2, JMJD6, RECK, EIF3M, HAB1, ASMT, DOK4, TMEM242, HROB, EFNA4, ARMH3, C2, JADE2, TP53BP1, ACTB, EGFR, HDAC6, HK3,
HIKESHI, SKIC2, BEND5, PCM1, ADM, ASB1, CRYZ, ATP6V0C, NUS1P3, STAT5B, MISP, DAXX, ATP6V1D, MAPKAPK2, ARL1, FAM184A, AURKA, CA4, ADCY2, EVA1B, SMNDC1, FGFR2, OTUB1, IGF2R

Set: CPC007 HT29 6H-BRD-A58924247-10.0
